Organism: Homo sapiens
Source: Enrichr library LINCS L1000 Chem Pert
Set type: genes differentially expressed after treatment with a drug or compound
Resource: https://clue.io/

Up-regulated or higher (64):
- NRIP3 (nuclear receptor interacting protein 3)
- ALG12 (ALG12 alpha-1,6-mannosyltransferase)
- DMWD (DM1 locus, WD repeat containing)
- TANC2 (tetratricopeptide repeat, ankyrin repeat and coiled-coil containing 2)
- HUS1 (HUS1 checkpoint clamp component)
- DPYSL4 (dihydropyrimidinase like 4)
- ASAP2 (ArfGAP with SH3 domain, ankyrin repeat and PH domain 2)
- PGAM1 (phosphoglycerate mutase 1)
- ACAA2 (acetyl-CoA acyltransferase 2)
- MAP7D1 (MAP7 domain containing 1)
- IBTK (inhibitor of Bruton tyrosine kinase)
- TM9SF1 (transmembrane 9 superfamily member 1)
- ATP6V0A1 (ATPase H+ transporting V0 subunit a1)
- PAX8 (paired box 8)
- YME1L1 (YME1 like 1 ATPase)
- APOOL (apolipoprotein O like)
- PRDM1 (PR/SET domain 1)
- FGFR4 (fibroblast growth factor receptor 4)
- HAVCR1 (hepatitis A virus cellular receptor 1)
- APMAP (adipocyte plasma membrane associated protein)
- COPS8 (COP9 signalosome subunit 8)
- LEPR (leptin receptor)
- ALOX5AP (arachidonate 5-lipoxygenase activating protein)
- GABPB1 (GA binding protein transcription factor subunit beta 1)
- HUNK (hormonally up-regulated Neu-associated kinase)
- COPS7B (COP9 signalosome subunit 7B)
- PPWD1 (peptidylprolyl isomerase domain and WD repeat containing 1)
- NAV2 (neuron navigator 2)
- DAPK1 (death associated protein kinase 1)
- PREP (prolyl endopeptidase)
- PHKA1 (phosphorylase kinase regulatory subunit alpha 1)
- CLIP1 (CAP-Gly domain containing linker protein 1)
- PRC1 (protein regulator of cytokinesis 1)
- PRR14 (proline rich 14)
- NOX4 (NADPH oxidase 4)
- NPM1 (nucleophosmin 1)
- CTSL (cathepsin L)
- ODAD2 (outer dynein arm docking complex subunit 2)
- MIS18A (MIS18 kinetochore protein A)
- OGT (O-linked N-acetylglucosamine (GlcNAc) transferase)
- PRKX (protein kinase cAMP-dependent X-linked catalytic subunit)
- CYP51A1 (cytochrome P450 family 51 subfamily A member 1)
- TMEM106C (transmembrane protein 106C)
- HLA-DRA (major histocompatibility complex, class II, DR alpha)
- MPZL1 (myelin protein zero like 1)
- IL27RA (interleukin 27 receptor subunit alpha)
- TJAP1 (tight junction associated protein 1)
- CALY (calcyon neuron specific vesicular protein)
- DECR2 (2,4-dienoyl-CoA reductase 2)
- JUN (Jun proto-oncogene, AP-1 transcription factor subunit)
- IDUA (alpha-L-iduronidase)
- TCP11L1 (t-complex 11 like 1)
- ID4 (inhibitor of DNA binding 4)
- SFRP1 (secreted frizzled related protein 1)
- USP15 (ubiquitin specific peptidase 15)
- RTN3 (reticulon 3)
- DNMT1 (DNA methyltransferase 1)
- GATA1 (GATA binding protein 1)
- FAM234B (family with sequence similarity 234 member B)
- ITGBL1 (integrin subunit beta like 1)
- MLEC (malectin)
- MEAK7 (MTOR associated protein MEAK7)
- NR4A2 (nuclear receptor subfamily 4 group A member 2)
- GRK6 (G protein-coupled receptor kinase 6)

Down-regulated or lower (52):
- ABCC3 (ATP binding cassette subfamily C member 3)
- ABCG1 (ATP binding cassette subfamily G member 1)
- ACTB (actin beta)
- ADAMTS2 (ADAM metallopeptidase with thrombospondin type 1 motif 2)
- ADH7 (alcohol dehydrogenase 7 (class IV), mu or sigma polypeptide)
- AICDA (activation induced cytidine deaminase)
- AMBN (ameloblastin)
- AMPD2 (adenosine monophosphate deaminase 2)
- AP1M2 (adaptor related protein complex 1 subunit mu 2)
- APOC4 (apolipoprotein C4)
- ARHGAP15 (Rho GTPase activating protein 15)
- ARID4B (AT-rich interaction domain 4B)
- ASGR2 (asialoglycoprotein receptor 2)
- ASMT (acetylserotonin O-methyltransferase)
- ATP4A (ATPase H+/K+ transporting subunit alpha)
- BABAM2 (BRISC and BRCA1 A complex member 2)
- BIN3 (bridging integrator 3)
- BUB1 (BUB1 mitotic checkpoint serine/threonine kinase)
- C1orf159 (chromosome 1 open reading frame 159)
- CAPNS1 (calpain small subunit 1)
- CCDC81 (coiled-coil domain containing 81)
- CCHCR1 (coiled-coil alpha-helical rod protein 1)
- CCNL2 (cyclin L2)
- CD55 (CD55 molecule (Cromer blood group))
- CD6 (CD6 molecule)
- CENPS (centromere protein S)
- CLDN7 (claudin 7)
- CLINT1 (clathrin interactor 1)
- CREM (cAMP responsive element modulator)
- DICER1 (dicer 1, ribonuclease III)
- EHD3 (EH domain containing 3)
- ELOVL5 (ELOVL fatty acid elongase 5)
- ESR1 (estrogen receptor 1)
- FOXG1 (forkhead box G1)
- GAP43 (growth associated protein 43)
- GAR1 (GAR1 ribonucleoprotein)
- HFE (homeostatic iron regulator)
- HIRA (histone cell cycle regulator)
- HLF (HLF transcription factor, PAR bZIP family member)
- IFNA2 (interferon alpha 2)
- KDSR (3-ketodihydrosphingosine reductase)
- KIF2C (kinesin family member 2C)
- NFIL3 (nuclear factor, interleukin 3 regulated)
- NR1I2 (nuclear receptor subfamily 1 group I member 2)
- NR2C2 (nuclear receptor subfamily 2 group C member 2)
- NR2E1 (nuclear receptor subfamily 2 group E member 1)
- PPIG (peptidylprolyl isomerase G)
- STX1A (syntaxin 1A)
- TIAM1 (TIAM Rac1 associated GEF 1)
- TMEM109 (transmembrane protein 109)
- TWF2 (twinfilin actin binding protein 2)
- YJU2 (YJU2 splicing factor homolog)

Gene set: CPC014 PC3 6H-ei-148-10.0
